# Neuron Gene Module From Mouse Brain PMID20616000

Organism: Mus musculus
Source: Enrichr library HDSigDB Mouse 2021
Set type: gene signatures collected for Huntington's disease research
Resource: https://www.hdinhd.org/

Genes (119):
Abcd2, Adar, Adcyap1r1, Aplp2, Arhgef2, Arnt2, Arpp19, Ate1, Atp1b1, Atp2b2, Atp6v0a1, Braf, Bsn, Btbd3, Cask, Cdk5r1, Cds2, Celf1, Chrm1, Chrna7, Ckap5, Cnot7, Cnr1, Crk, Crkl,
Dnajc5, Dtna, Eif2ak1, Eno2, Epas1, Epha4, Fscn1, Fut9, Gabra1, Gabrb2, Gabrb3, Gabrg2, Gmfb, Gng12, Gng2, Gnptab, Gria3, Hsd17b7, Hspa4l, Ids, Il6st, Impdh2, Kcna2, Kcna6, Kcnj11,
Kif1a, Kif3b, Kif5c, Klhl24, Kpna1, Lefty1, Lrrc8c, Mapk14, Mapk8, Mapk9, Mapkbp1, Metap2, Mknk1, Ncoa2, Ndrg3, Nr3c1, Nrcam, Nsd1, Nsf, Otud6b, Pafah1b2, Pcdh7, Pde1a, Pde7a, Pfdn1,
Pfkm, Pgam1, Phospho2, Pik3r1, Pip5k1c, Plcb1, Ppp1cc, Ppp2r2b, Ppp3cb, Ppp3r1, Pvalb, Rasgrp1, Rgs4, Rnf14, Sel1l, Sgip1, Sh3gl2, Shc3, Sirpa, Slc1a1, Smad3, Socs5, Srp19, Srxn1, St3gal2,
Stam2, Sult4a1, Synj2, Syt1, Tcf4, Tgfbr1, Timp2, Tjp1, Trim37, Tspan5, Tuba4a, Tubb4a, Ube2w, Usp15, Usp22, Vsnl1, Wnt3, Xpo7, Ywhah

Study: PMID:20616000
